Organism: Homo sapiens
Source: DSigDB
Evidence: expression signature from Connectivity Map microarrays

Up in MCF7 cells (3):
- IRF9 (interferon regulatory factor 9)
- IFI6 (interferon alpha inducible protein 6)
- S100A8 (S100 calcium binding protein A8)

Down in PC3 cells (3):
SERPINE1 ZNF184 NFYB

Up in PC3 cells (1):
IL11

Compound: remoxipride
